Gene set: CPC014 A549 24H-BRD-A60245366-10.0
Species: Homo sapiens
Database: Enrichr library LINCS L1000 Chem Pert
Set type: genes differentially expressed after treatment with a drug or compound
Resource: https://clue.io/

Up-regulated or higher (117):
- ACTB (actin beta)
- AKR1C3 (aldo-keto reductase family 1 member C3)
- ALDH7A1 (aldehyde dehydrogenase 7 family member A1)
- ATP2B1 (ATPase plasma membrane Ca2+ transporting 1)
- ATP6V0E1 (ATPase H+ transporting V0 subunit e1)
- ATXN1 (ataxin 1)
- BAHCC1 (BAH domain and coiled-coil containing 1)
- BDH2 (3-hydroxybutyrate dehydrogenase 2)
- BICD2 (BICD cargo adaptor 2)
- CARMIL1 (capping protein regulator and myosin 1 linker 1)
- CCL17 (C-C motif chemokine ligand 17)
- CCP110 (centriolar coiled-coil protein 110)
- CDC14A (cell division cycle 14A)
- CDC42 (cell division cycle 42)
- CNOT3 (CCR4-NOT transcription complex subunit 3)
- CSNK1A1 (casein kinase 1 alpha 1)
- CST6 (cystatin E/M)
- CUL9 (cullin 9)
- DICER1 (dicer 1, ribonuclease III)
- DIMT1 (DIM1 rRNA methyltransferase and ribosome maturation factor)
- DNAI2 (dynein axonemal intermediate chain 2)
- DNM1L (dynamin 1L)
- DTX2 (deltex E3 ubiquitin ligase 2)
- EDA2R (ectodysplasin A2 receptor)
- EDEM1 (ER degradation enhancing alpha-mannosidase like protein 1)
- EHD2 (EH domain containing 2)
- EID1 (EP300 interacting inhibitor of differentiation 1)
- EPS15 (epidermal growth factor receptor pathway substrate 15)
- GPD2 (glycerol-3-phosphate dehydrogenase 2)
- HLA-F-AS1 (HLA-F antisense RNA 1)
- HSPG2 (heparan sulfate proteoglycan 2)
- HTR5A (5-hydroxytryptamine receptor 5A)
- HUNK (hormonally up-regulated Neu-associated kinase)
- HUS1 (HUS1 checkpoint clamp component)
- IDS (iduronate 2-sulfatase)
- IFI44L (interferon induced protein 44 like)
- IGHM (immunoglobulin heavy constant mu)
- IL16 (interleukin 16)
- IQSEC3 (IQ motif and Sec7 domain ArfGEF 3)
- IRF5 (interferon regulatory factor 5)
- ITCH (itchy E3 ubiquitin protein ligase)
- JMJD7 (jumonji domain containing 7)
- KAT8 (lysine acetyltransferase 8)
- KCNK15 (potassium two pore domain channel subfamily K member 15)
- KCNMA1 (potassium calcium-activated channel subfamily M alpha 1)
- KIAA0509
- KIF18B (kinesin family member 18B)
- KLHL26 (kelch like family member 26)
- KRIT1 (KRIT1 ankyrin repeat containing)
- KRT31 (keratin 31)
- L1CAM (L1 cell adhesion molecule)
- LAMA2 (laminin subunit alpha 2)
- LAMP2 (lysosome associated membrane protein 2)
- LMO4 (LIM domain only 4)
- LMX1B (LIM homeobox transcription factor 1 beta)
- LSM14A (LSM14A mRNA processing body assembly factor)
- NFKBIB (NFKB inhibitor beta)
- NOVA2 (NOVA alternative splicing regulator 2)
- NPAS2 (neuronal PAS domain protein 2)
- NPEPL1 (aminopeptidase like 1)
- NPRL3 (NPR3 like, GATOR1 complex subunit)
- NPTN (neuroplastin)
- NPY (neuropeptide Y)
- NQO2 (N-ribosyldihydronicotinamide:quinone dehydrogenase 2)
- NR0B1 (nuclear receptor subfamily 0 group B member 1)
- NR0B2 (nuclear receptor subfamily 0 group B member 2)
- NR2E3 (nuclear receptor subfamily 2 group E member 3)
- NRP1 (neuropilin 1)
- NRXN2 (neurexin 2)
- OLFML2B (olfactomedin like 2B)
- P2RY2 (purinergic receptor P2Y2)
- PATJ (PATJ crumbs cell polarity complex component)
- PDE4DIP (phosphodiesterase 4D interacting protein)
- PGRMC1 (progesterone receptor membrane component 1)
- PKLR (pyruvate kinase L/R)
- PLEKHH3 (pleckstrin homology, MyTH4 and FERM domain containing H3)
- PLSCR2 (phospholipid scramblase 2)
- PLXNA1 (plexin A1)
- PODXL (podocalyxin like)
- PPFIBP1 (PPFIB scaffold protein 1)
- PPFIBP2 (PPFIB scaffold protein 2)
- PPIA (peptidylprolyl isomerase A)
- PRAMEF11 (PRAME family member 11)
- PRNP (prion protein (Kanno blood group))
- PRR14 (proline rich 14)
- PTGDR (prostaglandin D2 receptor)
- PTPN12 (protein tyrosine phosphatase non-receptor type 12)
- PTPRC (protein tyrosine phosphatase receptor type C)
- PVR (PVR cell adhesion molecule)
- QKI (QKI, KH domain containing RNA binding)
- REEP4 (receptor accessory protein 4)
- RIMS2 (regulating synaptic membrane exocytosis 2)
- RNASEH2A (ribonuclease H2 subunit A)
- RPA1 (replication protein A1)
- RPL18 (ribosomal protein L18)
- RREB1 (ras responsive element binding protein 1)
- SEC61A2 (SEC61 translocon subunit alpha 2)
- SLC29A1 (solute carrier family 29 member 1 (Augustine blood group))
- SNTB2 (syntrophin beta 2)
- SOS2 (SOS Ras/Rho guanine nucleotide exchange factor 2)
- SOX4 (SRY-box transcription factor 4)
- SQLE (squalene epoxidase)
- SYNRG (synergin gamma)
- TAF6 (TATA-box binding protein associated factor 6)
- TCF12 (transcription factor 12)
- TCF3 (transcription factor 3)
- TEAD3 (TEA domain transcription factor 3)
- TM4SF1 (transmembrane 4 L six family member 1)
- TMEM161A (transmembrane protein 161A)
- TSPAN4 (tetraspanin 4)
- WFDC8 (WAP four-disulfide core domain 8)
- WNT7A (Wnt family member 7A)
- WSB2 (WD repeat and SOCS box containing 2)
- XBP1 (X-box binding protein 1)
- YRDC (yrdC N6-threonylcarbamoyltransferase domain containing)
- ZNF329 (zinc finger protein 329)
- ZNF407 (zinc finger protein 407)

Down-regulated or lower (51):
CALM1 ZSWIM1 RAB27A ATXN7L1 CALM3 FAM163A BAX ZNF783 ZSCAN12 ADGRB3 BTC SRC ATP6V0E2 BIN3 CAPRIN1 GABRA4 GPRASP3 BTBD7 TNFRSF4 ZNHIT2 WDR26 FANCI FAM120A CD8B B4GALT3
DUSP7 RETREG2 CD6 CDK10 CCDC85B ASS1 CIB2 ZSCAN16 CALY RPL28 NPC1 CRB1 ECEL1 ZMIZ1 FGFR2 TOR1A BAHD1 CCHCR1 ADGRB1 CYP1A1 CALCRL GYG2 CYTL1 ASMT ARTN
UTP25
